Organism: Mus musculus
Source: Enrichr library RNAseq Automatic GEO Signatures Mouse
Set type: genes differentially expressed between conditions of a GEO RNA-seq study

Up-regulated or higher (250):
2310011J03Rik, 2610524H06Rik, Acaa1a, Acaa1b, Adm2, Adora2a, Agt, Alad, Antkmt, Anxa6, Aoc1, Ap2s1, Apoc3, Apod, Apol7c, Aqp2, Armc7, Arrdc1, Atf5, Atp6-ps, Avpi1, B2m, B4galnt1, Bad, BC089597,
Bcl2a1d, Bin3, Bola2, Borcs6, Bst1, Bst2, C2, C3, C4b, Capg, Card14, Cblc, Cbr1, Ccdc12, Ccdc85b, Ccr7, Cd52, Cd72, Cdc34, Cdc42ep5, Cdk4, Cdt1, Cfb, Chaf1b, Clec4a1,
Col5a3, Coprs, Cpsf4, Crlf2, Cry2, Cstb, Cyp26a1, Cyp2a4, Dbndd2, Dctpp1, Ddah2, Ddit3, Dgcr6, Dram1, Efhd2, Efna4, Ehbp1l1, Eif3d, Elof1, Enkd1, Epop, Etfb, Exosc8, Faap20, Fam98c,
Fbxl15, Fcer1g, Fcgrt, Fibp, Fis1, Flot1, Ftl1, Fxyd3, Fxyd4, Gbp6, Gm10275, Gm28040, Gm4724, Gm5776, Gm9843, Gnl1, Gpx1, Gpx8, Gstt2, H2-D1, H2-K1, H2-M3, H2-T22, H2-T23, H2ac18,
H2ac25, H2ax, Hck, Hcls1, Hgh1, Hoxb7, Hsh2d, Dap, Ifi27, Ifi27l2a, Ifitm3, Imp3, Ino80b, Irf7, Itgam, Klc3, Lamtor4, Leng1, Lgals3bp, Lmna, Loxl3, Lsp1, Lst1, Ltc4s, Ly6a,
Ly6c1, Ly6e, Mapk15, MARC2, Marchf9, Mgst1, Mgst2, Mrpl23-ps1, Mrpl27, Mrpl54, Msto1, Mvp, Nasp, Ndufb7, Nectin2, Nip7, Nle1, Nlgn2, Nop53, Nosip, Ntmt1, Nudt14, Nudt22, Nupr1, Nxt1,
Oaf, Oas1c, Ogfod2, Pacsin3, Pdzk1ip1, Pgls, Pithd1, Pitpnm1, Pmm1, Pold3, Rpa2, Polr2c, Pomgnt2, Ppp4c, Prmt1, Psmb8, Psme1, Pycr2, Rab24, Rabac1, Rac2, Rad9a, Rasl11b, Rcan1, Rec8,
Rnaseh2c, Rnf183, Rnf25, RP23-389K5.5, Rpl10-ps3, Rpl13a, Rpl18, Rpl26, Rpl27-ps3, Rpl27a, Rpl37, Rplp2, Rpp25l, Rps10, Rps14, Rps19, Rps20, Rps21, Rps6, Rpsa, Rsph9, Rtf2, Rtkn, Rundc3a, S100a4,
S100a6, Sdc3, Selenow, Serpina3n, Serping1, Sirpb1c, Siva1, Slc39a6, Snx11, Spi1, Spsb2, Srp68, Stmn1, Tapbp, Tbl2, Tcirg1, Thap3, Them6, Timeless, Tmem160, Tmem205, Tmem81, Tmsb4x, Tnc, Tpgs1,
Traf1, Traf2, Trappc6a, Trp53rka, Tspan4, Tsr3, Tssc4, Tuba1a, Tuba1b, Tubb6, Ufsp1, Ugt1a2, Unc93b1, Usf1, Vcan, Vim, Washc1, Wdr73, Wfdc2, Wrap53, Xab2, Xtbd1, Zbtb48, Zdhhc12, Znhit2

Down-regulated or lower (250):
Abhd3, Acbd5, Acvr2a, Adgrl2, Agps, Ahcyl2, Aldh6a1, Alg10, Ankib1, Arhgap5, Arhgap6, Arrdc3, Atf2, Atp13a3, Atp2b1, Atrnl1, Bach1, Bmpr2, Bpnt2, Braf, Calcrl, Ccdc170, Ccdc50, Cdc50a, Cdh10,
Cdkn1b, Cert1, Cfh, Chac2, Chdh, Chm, Chst11, Chuk, Cited2, Clcn3, Clint1, Clip4, Cnot6, Cnot6l, Cox7c-ps1, Cpeb2, Cpne3, Cpox, Ctbs, Dach1, Ddx3y, Dlat, Dmd, Dock4, Dpyd,
Ect2, Eea1, Efr3a, Egf, Ell2, Enpep, Epb41l5, Eps8, Erbb4, Erbin, Esrrg, Etv1, Far1, Fbxl3, Fbxo8, Fcho2, Fndc3b, Fubp1, Fut9, G6pc1, Gabpa, Galnt1, Gk, Gls, Gm10359,
Gm12671, Gm20449, Gm37102, Gm38303, Gnl3l, Golm2, Golph3, Gpd2, Gphn, Gria3, Gsk3b, Gulp1, Hccs, Hmgcs1, Homer1, Hycc2, Hykk, Ids, Ikzf5, Itgav, Itgb6, Itgb8, Kdm5a, Kif5b, Klf9,
Klhl2, Klhl9, Lactb2, Larp4, Lcorl, Ldlrad3, Lims1, Lin7c, Lipo3, Lmbrd2, Lrrc19, Lypla1, Macrod2, Maf, Malt1, Map4k3, Mapk1, Marchf7, Mast4, Mbnl1, Mbnl2, Mfap3l, Mgl2, Mier1, Mmp13,
Mob1b, mt-Atp6, mt-Atp8, mt-Co2, mt-Nd2, mt-Nd4, mt-Nd4l, mt-Nd5, mt-Nd6, Mtpn, Mzt1, Nbeal1, Ndnf, Nek7, Npat, Nsun3, Nt5dc1, Nudt12, Nxt2, Olfm3, Osbpl8, Pank3, Pate13, Pdgfd, Pdlim5,
Perm1, Pggt1b, Phip, Pik3c2a, Ppp3cb, Prkar2a, Prpf40a, Pum2, Qki, Rab10, Rab18, Rab6a, Rabgap1l, Rad21, Ralgapb, Rasal2, Rbm25, Rbm26, Rbm47, Rcor1, Reps2, Resf1, Rfx3, Rnft1, Rora,
Rrm2b, Rsbn1, Rsbn1l, Sash1, Scai, Cd36, Scrn3, Sdc2, Sec24a, Secisbp2l, Serinc1, Sgpp1, Shisa3, Slain2, Slc12a1, Slc22a30, Slc25a16, Slc25a30, Slc35a3, Slc4a4, Slc5a8, Slc7a13, Slco1a1, Slmap, Smap1,
Snx31, Sos1, Sp3, Spata31f1b, St8sia6, Steep1, Strbp, Strn3, Stxbp5l, Sypl1, Taok1, Tc2n, Thoc2, Thsd7a, Tmem106b, Tmem229a, Tmem237, Tmtc3, Tmtc4, Tnpo1, Tox3, Trpm6, Trps1, Tsc22d2, Tshz1,
Txnip, Ube3a, Ubr3, Uevld, Ugt2b34, Ugt2b38, Umad1, Unc5c, Usp32, Usp53, Vamp7, Vma21, Wwp1, Xiap, Yes1, Ythdf3, Zbtb33, Zeb2, Zfp148, Zfp326, Zfp62, Zfp654, Zim1, Zkscan1, Zmiz1

Gene list: Proximal Tubules Nanocages Filtration GSE131922 1
Study: GSE131922
